Methimazole-28 mg/kg in Water-Rat-Liver-0.25d
Rattus norvegicus, Enrichr library DrugMatrix

Set type: genes differentially expressed in rat or human cells and tissues after a compound
Resource: https://ntp.niehs.nih.gov/drugmatrix/

Up-regulated or higher (332):
Rbis, Exosc4, Lamtor2, Serpina3n, Tbca, Lcat, Cisd3, Rdh16, Snrnp27, Popdc2, Hsd3b7, Mat2b, Taldo1, Zfp260, Prodh1, Gc, Timm21, Timm13, Parp16, Sult1e1, Hspa5, Polg2, Tcp1, Serpina11, Rnps1,
Cyp2f4, Ehhadh, Orm1, Cmbl, Gsr, Nap1l4, Pmpca, Rack1, Prps1, Phb2, Stat3, Atp6v1a, Sar1b, Bud23, Emc3, Dnaja2, Ctsf, Scp2, Map2k5, Rab17, Cycs, Snrpb, Ndufv2, CES5, Pold4,
Aspg, Ube2b, Abcf2, Pfkfb1, Ephx1, Bpnt1, Smim26, Prkar2a, Serpina3m, Rps17, Sult2a1, Mat1a, Myo1b, Dohh, G0s2, Ppa1, Rps6, Akr1c14, Tmem14c, Insig2, Exosc5, Cavin3, Cisd1, Inhbe, Apcs,
Echs1, Pecr, Arhgef7, Serpina3c, Atp5mc1, Rnf10, As3mt, Pex19, Psmb4, Gclc, Auh, Cyp3a18, Lrp11, Lrp1, Kgd4, RGD1563521, Ube2g2, Rpl12, Cyp1a2, Adra2b, Rab29, Cyp8b1, Wdr83os, Comt, Adi1,
Atp5mc3, Atp6v0e2, Eif4a1, Mrpl9, Rnasek, Ncln, Kdelr1, Pgam1, Bsg, Mrpl15, Tmem41a, Mrps23, Reep6, Peli1, HSD3B, Rpl10a, Dusp2, Ppie, Hadh, Atp5f1d, Calm3, Nudt7, Tsku, Tp53i13, Hmga2,
Mrpl32, Nubp1, Acads, Cbs, Acaa2, Sigmar1, Apoe, Sephs2, Bola1, Acsl4, Osgin1, Acaa1b, Trir, Gdi2, Sult1a1, Pcbp1, Pgrmc1, Emc2, Cyp2c6, Atp5f1a, Ppif, Prelid1, Btbd1, Rps5, Fbxw5,
Dpyd, Mrps30, Psmd4, Ppp2ca, Slc40a1, Hspa8, Ldhal1, Ndufs7, Tm4sf4, Cmpk1, Gstm1, Dars1, Isca2, Gls2, Mrps5, Babam2, Pdcd2, Sult1b1, Dnpep, Hsd17b12, Selenow, Nrbp2, Tubb4b, Ppcs, Prxl2b,
Btf3, Hsd17b6, Agpat2, Cert1, Mrps7, Gnmt, Ahcy, Glod5, Acox1, Hspb8, Ddx1, Vps51, Sdhd, Sf3b2, Psma6, Rpsa, C1qbp, Pnpla2, Selenof, Gckr, Atp5pb, Fgf9, Hp, Ethe1, Hspe1,
Akr7a3, Uox, Uqcrc2, Prdx4, Timm23, Grpel1, Stard7, Marchf6, Pld2, Qprt, Immt, Arf5, Gdf15, Rps11, Gpat4, Ftcd, Fh, Ndufa5, Gsta2, Cpt1a, Chchd3, Ndufb10, Acadvl, Mbd3, Tmem11,
Ube2e2, Canx, Skic8, Eif5, Mcrip2, Cdo1, Ldha, Tspan31, Slc25a3, Vdac2, Rps20, Txn1, Adora3, Timm10, Psma1, Nr1i2, Mgat1, Psmd3, Srm, Cops9, Retsat, Tbce, Mfn2, Ugdh, Acox2,
Srxn1, Dmgdh, Selenbp1, Stbd1, Adra1b, Psma5, Ppp1r3c, Hprt1, Hadhb, Cdc50a, RGD1564906, RGD1561181, Slc22a1, Vtn, Copb2, Itih3, Acadl, Pum3, Hikeshi, Selenop, Ubl3, LOC120102456, Cfap20, Cox7a2l, Slc27a2,
Ctsl, Ttc1, Azgp1, Nptxr, Shmt2, Gstt3, Rpl6, Pitpnb, Cox5a, Glyatl2, Ak2, Rmdn3, Tgoln2, Mrps33, Cstb, Bckdhb, C18h18orf32, Pfdn5, Trap1, L3mbtl2, Psmc2, Suclg1, UGT1A6, Cyb5a, Slc25a20,
Rcl1, Psma4, Rab5if, Pah, C4bpa, C5l1, Mrps35, Cltc, Psmb7, LOC679725, Ndufb8, Mrpl17, Nqo1, Rps10, Gcgr, Ceacam1, Afg3l2, Cyp3a23-3a1, Ugt2b15, Psma2, Nudt4, Decr1, Arg1, Fbp1, Pbld1,
Ccdc47, Tmed2, Mdh2, Mtx2, Aadac, Cox7b, Tacr1

Down-regulated or lower (268):
Abca8a Acly Acp2 Acp3 Acss2 Adh1c Adh4 Adipor2 Adora1 Adtrp Ak3 Akr1d1 Alad Alb Aldh6a1 Amfr Anapc11 Ang Apoa1 Apoa2 Apoa5 Apoc1 Arhgap21 Asgr1 Asgr2
Tat Atp6v0b Avpr1a Baat Bach1 Bcap31 Bkgd Bri3 Bzw1 C1h11orf58 C9 Ca3 Carhsp1 Cdc42 Cdh1 Cdip1 Cela1 Ces1c Chmp5 Cideb Cldn3 Clpx Col18a1 Copz1 Coq3
Cp Cpb2 Cpn1 Csde1 Cth Ctsc Cxcl12 Cyp2a2 Cyp2c11 Cyp2c22 Cyp2e1 Cyp2j3 Cyp4f6 Cyp51 Dcxr Ddc Ddx6 Depp1 Dgat2 Dhrs1 Dhrs3 Dio1 Dnajc3 Dynll1 Ebp
Eef1g Egfr Eif3h Enpep Enpp2 Erp29 Etfb Fabp1 Fabp7 Fads1 Fads2 Fasn Fcna Fdft1 Fetub Flna Fmo1 Fth1 G6pc1 Gabarap Gamt Gbe1 Glul Gmfg Gnb1
Gnpnat1 Grhpr Gucy1b2 H1f0 Hacd2 Hacl1 Hao2 Helz2 Hhex Hmgn1 Hpn Hrg Hsbp1 Hsd17b2 Ibsp Icam1 Idi1 Inmt Inpp5d Itih4 Kat2b Khk Klf9 Pnp Klkb1
Kmo Lamp2 Lamtor1 Lhpp Lipc LOC100125365 LOC100910973 LOC120101643 Lrp6 Lsr Lypla1 Man1a1 Manf Mgat4b Mgst1 Mpc1 Mpp1 Mrpl16 Mrpl27 Msmo1 Mtarc1 Mtarc2 Mtss1 Mvd Mvk
Naxe Ndel1 Ndufb11 Nedd4 Nherf1 Nit2 Nlgn2 Npc2 Nr0b2 Nr1h4 Nrep Nsdhl Nt5e Optn Otc Pabir1 Palmd Papss2 Pck1 Pdia3 Pdia5 Pdlim1 Pemt Pgap6 Pigr
Pklr Plaat3 Plg Plpp3 Pmvk Pc Prdx1 Prph Psmb3 Psme1 Psmg1 Pts Pttg1ip Pxmp2 Pyroxd2 Qki R3hdm2 Rai14 Ran Rarres2 Rbp1 Rbpms2 Rcbtb2 Reln Rfc1
RGD1309362 RGD1565157 RGD1565889 Rida Rnase4 Rnaset2 Rnls Rpl39 S100b Sc5d Sdc2 Serp1 Serpina10 Serping1 Slc10a1 Slc19a2 Slc25a30 Slc2a2 Slc39a4 Slc7a9 Smagp Smpd1 Snrnp25 Sod1 Son
Sparc Spcs3 Spp2 Srd5a1 St3gal6 Stac3 Stap2 Stard10 Stt3b SULT1C1 Swi5 Tcea3 Timm8a1 Tmbim6 Tmed10 Tmed7 Tmed9 Tmem176a Tmem256 Tmem50a Tmem97 Tnfrsf9 Tnfsf12 Tob2 Tpsb2
Tpt1 Tram1 Trappc2l Tsc22d1 Tst Ttn Ube2r2 Ufsp2 Upb1 Urah Usp2 Wbp1l Wtap Yipf1 Ypel3 Yrdc Zfand6 Zfp36l1
